Gene set: MECOM_KO_GDS3343_554_mouse_Hematopoietic stem cells
Species: Mus musculus (genes given as human orthologs)
Database: Harmonizome dataset GEO Signatures of Differentially Expressed Genes for Gene Perturbations
Study: GDS3343
Link: http://www.ncbi.nlm.nih.gov/geo/query/acc.cgi?acc=GDS3343
Set type: gene perturbation
Association: gene-gene associations by differential expression of gene A following perturbation of gene B
Measurement: gene expression by microarray

Increased expression (238):
ACSM1 MBTD1 GYG1 LHCGR SAP30BP BRS3 ASPA DCST2 EOMES RAC3 MPDU1 CYP2C18 TIE1 CALHM4 DVL3 LARGE1 ALB LRRC72 RERE HOXD12 CPLX4 PTH2 SLC12A1 B3GNT6 ARL16
PRAP1 TCL1A LYG2 NRIP3 SUCNR1 MAG STAMBP SMC3 SCGB3A2 APOBEC4 CDX4 SYMPK VGLL2 TMPRSS4 EVI5 TCEA1 CCT8 LRRTM3 EN1 CHD3 SFT2D1 ITGA10 MCTP1 TMEM102 ANKRD9
MORN3 KRT5 TMEM54 IL2 FITM2 OSR1 CLEC7A WSB1 NUDT4 COL11A2 ATP2C2 TSPYL5 SLC12A2 MLANA MSI2 NCK2 TBC1D21 GAS2L1 QRICH2 ZSCAN2 ALG14 SYT5 VSIG10L LUC7L2 NRTN
PLA2G5 OSBPL8 MLLT11 RPS6KA5 SLC47A1 PCSK1 SLC35F3 KLF6 TAGLN3 ABCC10 SERPINA5 CNFN CLCF1 MYOT C16orf96 COL9A2 ULK1 APBB1 WNT5A SMIM23 GATA6 DNAJC21 GAL3ST1 ELFN2 ADAM18
SLC35A5 GLB1L3 APP GPRC5B FA2H MYBL1 MAPK15 ASPH FLCN MYO1E SEPHS2 IDH1 ZBTB8B RRP9 TEX22 CNNM3 KRT15 PCDH1 EMID1 IL10RB TIGD3 BET1L MAGEE1 PFKL GOSR1
LRRC3B CEP55 PKHD1 CLCNKB LIN9 ATXN2L NARS2 WFIKKN1 FBXL18 KCNV1 MOSPD1 MIMS2 APAF1 ABCA6 ADAMTS1 SLC22A14 ARMC12 KHDRBS2 PLA2G4D TMC6 MRGPRX2 SVOP ACTR1A ADCY10 PTGES3L
UBE3C RBM46 GFM2 SMCO2 PLG FHAD1 PCSK1N RICTOR PCLO ARHGEF19 LDLRAD3 PLBD1 MRRF RSPH14 PTPRR KCMF1 KCNC2 ENTPD3 UNC5B PML SIX5 GRAMD1B SPOCK3 LPAR3 RAB9B
HSPA9 NAGK ARHGAP11A ITIH1 HSPA1L FBXL8 FGG ZNF334 CDK2AP1 NHERF4 SNX31 BAZ2B SCN10A CBLB NR0B2 OR51B4 KLHL30 SLC22A15 TAF7L SPINK4 SOX18 PTRH1 SEPTIN14 FCN1 SMOC1
MRO SMAP1 NOXO1 GAL3ST2 CALML5 IZUMO1R JUNB DECR2 GSC2 ADGRA1 MMP1 MYH8 TAAR1 PRRX2 MAN1C1 PCDHB1 ECM1 DPY19L2 COL4A5 VWCE ZNF354B NDEL1 SEPTIN9 PRRT3 PNPLA5
PPP3R2 POU2AF1 DUSP13B REC8 MSH3 GABRA5 BLOC1S6 MOSPD2 MED1 TTC29 VAMP7 FAM131C MAP3K12

Decreased expression (227):
FOXC2 TMEM126B PAX5 CD69 FBXL3 KCNA3 GALR2 DHX57 CORIN COG7 ISL2 ADGRB3 SLC30A8 PCSK6 PNMA5 RAB30 PPP1R3C PIP4P2 GPX5 ANKRD35 BCL2L1 SORCS2 THBS4 SMC1B ASXL3
BRD9 PIK3CA RBM4B RBM4 B4GALNT1 FOXJ1 ACSF3 LRRC4B CCT4 SCN1B SCG5 GPX8 TAF7 LIN7C NEK5 TUBG1 DUOXA1 PRMT2 GPLD1 TCFL5 KPNA4 DYNLT5 MTHFD2L VSIG4 ANXA1
SLC23A1 RASSF6 SULT4A1 IGF2 CLEC4A RALGPS1 ARHGAP22 PPIL6 GPRC6A IGFBP1 CD53 B3GNT8 MAVS CCDC160 LUZP2 YY1 POLQ CCL11 ARHGAP28 MPO SRSF2 PTH2R DMRTA1 MTMR2 SLC2A2
IL12RB1 PSTPIP2 TBCK HOXD3 KCNG2 PCSK9 EIF2B5 FTCD ALPK3 EFCAB6 NECTIN1 SWI5 PDCD1LG2 ZDHHC19 AKNAD1 SPECC1L PGF MKRN3 NFASC SULT1B1 CATSPER3 TRAM2 ACSBG2 CNIH2 RAD17
ZFYVE28 DDI2 MRPL20 CDH17 MAGEB16 CLDN4 DCTN1 PLCL1 ZPBP DENND3 SNW1 MATN2 EPHA7 BAX ADAM2 SPTLC1 TOX3 PI16 TLR6 SLC5A11 SNRK BTBD7 NMD3 MEAK7 RGS9
GGACT BCL9 SLC5A7 CCDC54 DEUP1 DPCD IRX3 ASB5 TTN BTG2 ZSCAN5B ANKRD42 CHAD KCNH5 RAPGEF2 ZFAND2B H1-10 CCDC63 TRPC3 ADGRA2 DEAF1 MMP12 CIDEB RXRG ABCA12
DCC RERG ALG9 RSBN1 PRPF3 RNF111 IFNG PNRC2 SLC16A10 TRPA1 DDX19B NRL KRIT1 GUCY1A2 SLC10A3 RNF180 ZNF516 CYTL1 PLA2G4E EEF1B2 ZBTB25 PWWP2B TFDP1 CA11 GRM8
ERGIC1 TSPAN32 HOXD10 LIX1 HDHD2 TMEM94 TFRC KRR1 CCNI CADPS2 LIPF ZBTB11 HOXD1 C1QL3 CPTP POLR3H SPATA25 LPCAT4 TBC1D23 UCP1 SLAMF9 EFHC2 KRT17 NPAT CCN4
GLI1 TG SYT12 BCAR3 SERPINI2 CHRM3 RWDD2B STRN FGD6 CCDC187 RAB33B TBX3 PTGDR2 GINS4 USP33 TMPRSS11E DNAH12 ARL6IP6 EVA1A GREM1 EFCAB9 IL18RAP RSPH1 HORMAD2 TEX14
HACL2 CHADL
